# SBI-0640756_NCI-H23

Organism: Homo sapiens
Source: Harmonizome dataset Tahoe Therapeutics Tahoe 100M Perturbation Atlas
Set type: drug perturbation
Association: gene-drug perturbation associations by differential expression of gene following drug perturbation
Measurement: gene expression by RNA-seq

SBI-0640756 perturbation in NCI-H23 cell line (Tahoe Therapeutics)

Increased expression (100):
HSP90AB1, PTMA, AKAP12, RPS3, VIM, PABPC1, EGR1, TPI1, HSP90B1, RPL37A, KTN1, RPS8, ENO1, TMSB10, TPM3, RPS12, EIF1, RPL4, RPL12, EEF2, GAPDH, RPL5, FTL, MT2A, HSP90AA1,
SRRM2, RPL35A, DNAJA1, RPS27, RPL37, KPNB1, RPS4X, RPS6, HLA-B, RPL26, ARPC2, RPLP1, RPL9, TLN1, BRD2, HLA-A, CALM1, FN1, RPS17, ACTR2, KRT18, RPS19, RPL36, AKAP9, PRRC2C,
EIF5B, PTP4A2, ATP1B3, PER1, SEPTIN2, GOLGB1, SHC1, IGFBP3, RPLP2, RPS2, SET, RPS14, RPL17-C18orf32, RPS27A, STAT3, B2M, KMT2E, RPL23, ICAM1, CALR, S100A11, LOC102724023, PKM, RPS18, RPS13,
RACK1, NFE2L1, RB1CC1, SERBP1, IFI6, RPL28, RPS29, RPL13A, WSB1, PNRC1, STC1, TOMM20, CALM2, SRSF11, MYO6, RPL11, PSMA7, ANGPTL4, RTN4, RPL19, NACA, HSPD1, CREM, KIF5B, WBP11

Decreased expression (100):
RAD51B, ITPR2, IMMP2L, THSD4, GRAMD1B, EXOC4, TANC2, HMGA2, IGF1R, TRIO, HNRNPA2B1, RIMS2, TAS2R14, EML4, PDE10A, MTHFD1L, PTK2, SMAD3, CSGALNACT1, ZCCHC7, PHLDB2, PDE4D, RICTOR, LRPPRC, WWOX,
NF1, KCNQ5, PRELID2, DENND1A, AFF3, RNF213, ASAP1, KCNMA1, OSMR, NCOA7, EXT1, USP34, UBR5, MKLN1, WDPCP, ERC1, DENND5B, AGAP1, PRKCE, SYNE2, SAMD4A, RYR3, KDM2A, ZNF638, PUM2,
SPIDR, CCND2, FAF1, PPP6R3, LARP4B, PCNX1, FMNL2, SEMA3C, DIAPH3, UBE2H, BABAM2, SRGAP1, FNDC3B, SBF2, ATG7, ATXN1, EGFR, RBM39, MCL1, TTC28, WDR70, HDAC8, ANO6, PTPRN2, PRH1,
ZFAND3, MAP3K20, AEBP2, PATJ, PARP14, NABP1, CCDC91, ETNK1, ITGB1, CACNA2D1, ARID2, CDKAL1, ZNF609, ARB2A, VCL, ETV6, CMSS1, SMURF2, RERE, HERC4, PYGL, TRMT11, SDK1, CPNE8, HELZ
